H3f3b KO mouse GSE35303 sample 2359
Mus musculus, Enrichr library Gene Perturbations from GEO

Study: GSE35303
Set type: genes differentially expressed after knockdown, knockout, mutation or overexpression of the named gene
Resource: http://www.ncbi.nlm.nih.gov/geo/

Up-regulated or higher (284):
Ndufs6, Sccpdh, Eif3i, Ubb-ps, Pcbp2, Cd59a, Pdia3, Pwwp3a, Tex19.2, C2, Gm2a, Psmd4, Cd81, Mt1, Rpl23, Piwil2, Atp5mc3, Mgarp, Atp5f1b, Sec13, Eif3g, Ssna1, Clptm1l, 1700010D01Rik, mt-Cytb,
Psmb6, Tubb5, 1700084M14Rik, Bag3, Aldh2, Eeig1, Rpa1, Cst3, Erh, Gpx1, Cox4i1, Tcfl5, Txnip, Tbca, Tuba3a, Rps12, Ndufa9, Snrpd3, Ssu72, Polr2l, Elovl5, Uqcrc1, Lrpap1, Rpl27, Tmem147,
Ubap2, Tmem184a, Dnajc7, Pttg1ip, Vps28, Uqcrh, Cox8c, Rasl2-9, Rpl24, Nme1, Rpl9, Rab31, Gja1, Zfp639, Mrpl17, Rps24, Akr1cl, Suds3, Calm3, Psma2, Hspa2, Cypt3, Defb36, Nudc, Tex13a,
Nedd8, Stt3b, Tcea2, H2al1n, Ppia, Cog6, Mien1, CYPT10, Rps9, Uqcrc2, Coxfa4, 1700028J19Rik, Trim28, Ndufa2, Adam32, Mrps17, Sugp2, Rab2a, Actrt2, Hmgcs2, Ndufb11b, Sparc, Rsph1, Anxa2, Pi4ka,
Hacd3, Fam78a, Rps21, Akr1a1, Klk1b21, Ech1, Ubb, Rnf181, Psmc3ip, Arln, Rn18s, Gm6548, Ndufv1, Cox6a1, Piwil1, Srsf9, Klk1b27, Spop, Diablo, Hint1, Rps6, Ndufa13, Rpl41, Slc25a5, Cst12,
Ctnna1, Ubl5, Alas1, Mmd2, Matr3, Nmt1, Mns1, Hspa9, Klk1b24, Gsta3, Npm3-ps1, Chchd10, Cldn11, Ube2o, Zyx, Pbk, Uqcr11, Tmem114, Rpl12, Eif4a1, Gm14725, H2az1, Gm6988, Rps2, Fads1,
Rpl31, Hspa8, Maged1, HIST1H2AP, Btaf1, Eif4h, Ggnbp1, Hoxa4, Atp1a1, Fth1, Maf1, Mfge8, Rps5, Mrpl33, Lsm4, Psenen, H2al1m, Prm1, Copb2, Ngdn, Appbp2, Timm17a, Eef1a1, Ssr2, Mrps24,
mt-Nd4, Npm3, Rps26, Phf7, Tuba3b, Rps27l, Cct6a, H2al1e, Hspb6, Fbxw5, Tbcb, Senp2, Wbp11, Ppp2ca, Slc52a3, Abhd17a, Rps8, Lcn2, Tuba1b, Mapre1, Atp6v0e, Dnajb1, C1qtnf4, Fabp9, Slc2a3,
Fxyd6, Amhr2, Vcp, Ntpcr, Rplp1, Rnf166, Eif3d, Insl3, Psmb1, 1700034E13Rik, Pbp2, Bscl2, Atp6v1d, Prdx1, Uba52, Defb19, Gstm1, Arhgef6, Morf4l2, Psmd1, Rpl32, Chchd1, Hnrnpab, Hnrnpm, Cyp17a1,
Rps10, Rps7, Rps29, Wfdc10, Uqcr10, Atp5f1c, Reep1, Zcrb1, mt-Nd1, Dnaaf1, Amfr, Park7, Gstm2, Wbp2, Pomp, D030056L22Rik, Rpl39, Atp5mf, Aard, Hibadh, Psma4, Fam236c, Hnrnpc, Rnf187, Fabp3,
Ndufa1, Sif1, Thyn1, Cst9, Gm5941, Gtf2h1, Rpl10a, Cstb, Kctd19, Map4k1, Cpe, Tmem97, Arl6ip1, Vdac3, Rps11, Psap, Rps14, H2ap, Rnaset2b, Rps19, CYPT9, Higd2a, Tmbim6, Antkmt, Hsp90b1,
Cd164, H2al3, Ephx1, Psmb4, Qrich1, Ppa1, Ces1d, Gpat2, Gm12816

Down-regulated or lower (316):
Lyzl6, Rhoq, Nipsnap3a, 1700011L22Rik, Best1, Wbscr25, Spcs1, Slc68a2, Clec2m, Gm527, 4930544D05Rik, Klhl10, Hipk1, Spaca4, Tesk1, Trp53tg5, Fancd2os, Gm20747, Cimip2c, Ldha, Prss55, Spaca7b, Spaca7, Izumo1, Ube2k,
BC051142, 1700109H08Rik, 1700003F12Rik, Morf4l1, Cetn3, Lypd9, Akap3, Nrdc, Ccdc70, Hspb9, Zdhhc25, Gm5935, Fam229a, DUSP13, Csnk2a2ip, Gstm5, Lelp1, Lyzl4, Cfap144, Laptm4a, Fam243, Txndc8, Wbp2nl, Tssk2, Tex29,
Fimp1, Slc22a14, Haspin, Hmox2, Nt5c1b, Uqcc2, Actl11, Lrrc57, Insl6, H2ac18, Spata45, Gsg1, Gsto2, Socs7, Pdilt, Nrm, Oxct2a, Dpy30, Pgp, Spmip7, Mycbpap, Cfap206, Stpg3, Pigf, Bag5,
Tmem210, Adig, Tex48, Ubqlnl, Ppp2cb, Gapdhs, Nsmce1, Acrv1, Akap12, Capza3, Rsph9, Eid3, Slfnl1, Otub2, Mtnap1, Misfa, 4930555G01Rik, CYPT8, Cstl1, Spata3, Speer1a, 1700067P10Rik, Ccdc50, 4933402J07Rik, Cabyr,
BC049635, Bmi1, Oxct2b, Spata20, Cimap1c, Tssk6, Reep6, Dema1, 1700001J03Rik, Catsper3, Tulp2, Aqp11, Eno1, H1f9, Prr30, Spaca9, Cct8l1, Fhl5, Mfap3l, BC100451, Upk3bl, Ankrd61, Smcp, Fam24b, Gtsf1l,
1700016H13Rik, Erich3, Pgam2, Sox5, Iqcf4, Pla2g10, 4930503B20Rik, H3c13, Aqp7, Dnajb13, Tent5c, Tmem190, Dcaf6, Znhit2, Spata18, A930018P22Rik, 1700012B07Rik, Tmem269, BC049762, Prm3, Entr1, Pacrg, Pabpc2, Lmntd2, H3f3b,
Papolb, 1700120K04Rik, Cabs1, Klk1b8, Mrpl54, Csnk1g2, Tex56, Ccdc116, Ms4a5, Galntl5, Spata32, Ggn, Akap19, Odf1, Spata24, Arrdc5, Wdfy1, Pfn3, Lrrc34, Cct6b, Ak8, Riiad1, TCTE3, Adcy10, Tmem247,
Tfam, Tmem53, Tekt1, Grina, H2ac10, Crlf1, Cimap1a, Lrrc51, Tsacc, 4930471G03Rik, Ccdc92, Ankrd60, Gm20867, Fam24a, Gm128, St6galnac2, Gstt4, Phpt1, Tpi1, BC061237, Catsperz, Cimip1, Sofu1, 1700020A23Rik, Dynlrb2,
Nlrp14, H2bc6, BC048502, Matcap1, Ccdc54, Cib1, Gpx4, Cypt12, Fam229b, 1700029H14Rik, Atl3, Ppp2r2d, Ggnbp2, Cldnd2, Trim36, Creb3l4, 1700049L16Rik, Garin1a, Prps1l1, Izumo2, Ms4a19, Gm20815, Tex35, Rnf138, Cfap97d1,
Adam5, Oaz3, Efcab9, Fbxo36, Gm5797, Ubl4b, 1700009J07Rik, 1700009N14Rik, Iqcf5, 1700013G24Rik, Spag4, Stard10, Aif1, Tex36, Smim24, 1700027F06Rik, Ly6g6c, Ppm1a, Cypt4, Gpi1, Znrf4, Cdkn3, Sgf29, Prkcd, Acsbg2,
Cfap276, Adam3, Armh2, Fam187b, BC048562, Mnmip1, Eif1, Iqcf1, Ppp3r2, Bag1, Rnf148, H2bl1, 2900092C05Rik, Lrrc46, Tmco5a, Mea1, 1700029F12Rik, Ubg, Hspa1l, Lypd4, Spmip8, Spmip4, Eef1g, Knop1, Spmip6,
Lyzl1, Gykl1, 4933411K16Rik, Ift172, Pih1d1, Spata19, Actl7a, Sord, Banf2, Eqtn, Pdzk1, Tsks, Dnajc15, Pabpn1, Ubqln3, Tssk4, 1700113H08Rik, Sertad4b, Dnajc5b, Garin5a, Bbs5, P3r3urf, Mlf1, Fa2h, Spatc1l,
Scp2d1, H2ac19, Cimip2a, Allc, Dbil5, Kif2b, Ppp1r11, Lkaaear1, Tnp1, Txndc2, Ccin, Spmip10, Pgk2, Spaca3, Iqcf3, Xaf1
